CPC006 OV7 6H-methylene blue-10.0
Homo sapiens, Enrichr library LINCS L1000 Chem Pert

Set type: genes differentially expressed after treatment with a drug or compound
Resource: https://clue.io/

Up-regulated or higher (111):
- EPAS1 (endothelial PAS domain protein 1)
- ADSL (adenylosuccinate lyase)
- B4GALT4 (beta-1,4-galactosyltransferase 4)
- BAP1 (BRCA1 associated deubiquitinase 1)
- BCKDK (branched chain keto acid dehydrogenase kinase)
- CTNNA1 (catenin alpha 1)
- S100A13 (S100 calcium binding protein A13)
- CLPX (caseinolytic mitochondrial matrix peptidase chaperone subunit X)
- EFCAB11 (EF-hand calcium binding domain 11)
- DYRK1B (dual specificity tyrosine phosphorylation regulated kinase 1B)
- EMC7 (ER membrane protein complex subunit 7)
- CTTN (cortactin)
- HEMK1 (HemK methyltransferase 1, mitochondrial release factors N(5)-glutamine)
- KLC2 (kinesin light chain 2)
- NALF2 (NALCN channel auxiliary factor 2)
- GPRASP3 (G protein-coupled receptor associated sorting protein family member 3)
- CARMIL1 (capping protein regulator and myosin 1 linker 1)
- ZNHIT1 (zinc finger HIT-type containing 1)
- MACF1 (microtubule actin crosslinking factor 1)
- ATN1 (atrophin 1)
- CMPK1 (cytidine/uridine monophosphate kinase 1)
- LRFN4 (leucine rich repeat and fibronectin type III domain containing 4)
- PRKAG2 (protein kinase AMP-activated non-catalytic subunit gamma 2)
- FAT1 (FAT atypical cadherin 1)
- KIF5C (kinesin family member 5C)
- ERG (ETS transcription factor ERG)
- BICD2 (BICD cargo adaptor 2)
- BTN2A1 (butyrophilin subfamily 2 member A1)
- CD244 (CD244 molecule)
- ZNF839 (zinc finger protein 839)
- CHRNG (cholinergic receptor nicotinic gamma subunit)
- POLD4 (DNA polymerase delta 4, accessory subunit)
- ATP2B1 (ATPase plasma membrane Ca2+ transporting 1)
- NAXD (NAD(P)HX dehydratase)
- IPO13 (importin 13)
- MLNR (motilin receptor)
- ATP2A3 (ATPase sarcoplasmic/endoplasmic reticulum Ca2+ transporting 3)
- CBFA2T2 (CBFA2/RUNX1 partner transcriptional co-repressor 2)
- HOXA1 (homeobox A1)
- CRIM1 (cysteine rich transmembrane BMP regulator 1)
- DLGAP4 (DLG associated protein 4)
- TALDO1 (transaldolase 1)
- JPT2 (Jupiter microtubule associated homolog 2)
- AQP1 (aquaporin 1 (Colton blood group))
- BMP3 (bone morphogenetic protein 3)
- TAF4 (TATA-box binding protein associated factor 4)
- ALOX5AP (arachidonate 5-lipoxygenase activating protein)
- NRF1 (nuclear respiratory factor 1)
- CEP72 (centrosomal protein 72)
- KLHL21 (kelch like family member 21)
- CCHCR1 (coiled-coil alpha-helical rod protein 1)
- ADRA1A (adrenoceptor alpha 1A)
- UBQLN2 (ubiquilin 2)
- FFAR2 (free fatty acid receptor 2)
- HNF4G (hepatocyte nuclear factor 4 gamma)
- ALMS1 (ALMS1 centrosome and basal body associated protein)
- ITGA10 (integrin subunit alpha 10)
- NPR2 (natriuretic peptide receptor 2)
- FKBP1A (FKBP prolyl isomerase 1A)
- DHRS12 (dehydrogenase/reductase 12)
- HBB (hemoglobin subunit beta)
- AP3S2 (adaptor related protein complex 3 subunit sigma 2)
- AK2 (adenylate kinase 2)
- TANC2 (tetratricopeptide repeat, ankyrin repeat and coiled-coil containing 2)
- GNAI3 (G protein subunit alpha i3)
- ATP6V0E1 (ATPase H+ transporting V0 subunit e1)
- DNASE1L1 (deoxyribonuclease 1 like 1)
- DPF2 (double PHD fingers 2)
- ASMTL-AS1 (ASMTL antisense RNA 1)
- TNK2 (tyrosine kinase non receptor 2)
- DNAI2 (dynein axonemal intermediate chain 2)
- MBNL1 (muscleblind like splicing regulator 1)
- EIF1AX (eukaryotic translation initiation factor 1A X-linked)
- EIF5A (eukaryotic translation initiation factor 5A)
- PTPN21 (protein tyrosine phosphatase non-receptor type 21)
- NOS3 (nitric oxide synthase 3)
- DTWD1 (DTW motif tRNA-uridine aminocarboxypropyltransferase 1)
- FZD3 (frizzled class receptor 3)
- UTP14A (UTP14A small subunit processome component)
- CNMD (chondromodulin)
- ADCYAP1 (adenylate cyclase activating polypeptide 1)
- ITGA8 (integrin subunit alpha 8)
- GNAS (GNAS complex locus)
- ATXN7L1 (ataxin 7 like 1)
- ACSF2 (acyl-CoA synthetase family member 2)
- BCL10 (BCL10 immune signaling adaptor)
- BCLAF1 (BCL2 associated transcription factor 1)
- ARHGAP12 (Rho GTPase activating protein 12)
- GRN (granulin precursor)
- CNPPD1 (cyclin Pas1/PHO80 domain containing 1)
- GAR1 (GAR1 ribonucleoprotein)
- DSG2 (desmoglein 2)
- CCNH (cyclin H)
- ARHGAP33 (Rho GTPase activating protein 33)
- TNFRSF25 (TNF receptor superfamily member 25)
- PRY (PTPN13 like Y-linked)
- CTRB2 (chymotrypsinogen B2)
- HEXA (hexosaminidase subunit alpha)
- CCND1 (cyclin D1)
- CLN5 (CLN5 lysosomal BMP synthase)
- BAZ2A (bromodomain adjacent to zinc finger domain 2A)
- DTL (denticleless E3 ubiquitin protein ligase adapter)
- ARHGAP35 (Rho GTPase activating protein 35)
- GCAT (glycine C-acetyltransferase)
- IL13RA1 (interleukin 13 receptor subunit alpha 1)
- ATP11A (ATPase phospholipid transporting 11A)
- ZPBP (zona pellucida binding protein)
- CCDC25 (coiled-coil domain containing 25)
- ATP1A1 (ATPase Na+/K+ transporting subunit alpha 1)
- GLP2R (glucagon like peptide 2 receptor)
- BAHCC1 (BAH domain and coiled-coil containing 1)

Down-regulated or lower (52):
ABCC8, ACOT7, ACOX1, ADCK2, ADH5, AICDA, AKIRIN2-AS1, ALDH6A1, APOOL, ATG3, ATP5MJ, ATP6V0E1, ATXN2L, CACNA1D, CCNC, CDHR1, CEP97, CHML, CIZ1, COL4A3, CUL4B, DLG5, DYRK2, EDA, EIF3M,
EIF6, ERLIN1, FBLN2, FPGS, FSD1, FTSJ1, G6PC2, GPR85, HFE, HMBS, ITCH, ITIH4, LPGAT1, LYRM1, MLEC, NPHP4, NUS1P3, OXA1L, OXCT1, PRPF4, RPL3, RUVBL1, SLF2, STAT3, STAT5B,
TWF2, ZNF862
